Organism: Homo sapiens
Source: Enrichr library HDSigDB Human 2021
Set type: gene signatures collected for Huntington's disease research
Resource: https://www.hdinhd.org/

Genes (31):
ALDH1L1 APOC1 BBLN CAV1 CD70 CPSF4L CRIP2 CYB5R3 DPP3 FAM234A FBXL3 FGFBP3 FXN GJC2 GPR17 HBA1 HBA2 HSPA2 IDH2 LAPTM5 MOBP MREG PCYOX1L PFKL PLCL2
RAB31 RARB SLCO1C1 TAF11 TNC VCAM1

Gene set: Genes Changed In Cerebellum Of Dox Treated FRDAkd Mice At 12 Wk GSE98790
Study: GSE98790
